Gene set: pancreatic non-invasive intraductal papillary-mucinous carcinoma DOID-7685 human GSE19650 sample 609
Species: Homo sapiens
Database: Enrichr library Disease Perturbations from GEO
Study: GSE19650
Set type: genes differentially expressed in disease samples or models against controls
Resource: http://www.ncbi.nlm.nih.gov/geo/

Up-regulated or higher (320):
SDR16C5, BZW2, RPS19, IRS2, PROM1, IER3, RPL31, KRT20, AKR1C3, SLC35A1, MYL6, RPN2, SRI, RPS3, TUFT1, UQCRC1, PPIA, COX7B, RPL12, LASP1, ATP5F1E, SNRPG, NDUFAB1, RPS21, MALAT1,
NBPF14, CD63, COX5B, RPL14, MSMB, CTSE, STARD7, RASEF, CLDN18, PRR15L, OCIAD2, PSCA, GALNT12, CA9, FOXP1, MIA, AFG3L2, CLCA1, CGA, RPS29, MAP3K5, SGK1, PI3, TMSB10, EDF1,
LINC00261, DCAF6, CAPN8, PSMD14, NACA4P, AGR2, TCN1, TMSB4X, GAPDH, NQO1, RAB5IF, F3, EFNA1, TST, TACSTD2, CDH17, GLRX, ATP1B1, ANKRD36B, ALDH9A1, ATP5MJ, SULT1C2, GALNT1, HDGF, CPS1,
HEPACAM2, MRPS24, TM9SF3, MT-ND3, TFRC, LUC7L3, TCIM, LGALS3, ACBD3, RNF183, RNF128, S100A6, HDAC1, RAN, QARS, BACE2, ATP5F1B, RSRP1, UAP1, UQCRH, SMIM31, C19orf33, ANXA2, TUBA1C, RNASE4,
COX4I1, MAPK6, TGFBI, SOD1, S100A16, KHDC4, MUC13, ATP5ME, KCNK1, RPS27, SPINK4, CAP1, HNRNPA1L2, ALDOA, CDCA7L, RPL34, ST6GALNAC1, ASS1, ATP8B1, ATP10B, KLF5, ANKRD36, PLEK2, TMBIM6, GNE,
LTF, LOC100507328, FAM107B, ADM, ESRP1, KRT18, PTMA, HMGB1, FAM3D, CD55, LGALS4, GSKIP, ALDH2, TUBA1B, CCDC152, ARL6IP1, ZWINT, PGA4, F5, RPS20, CEACAM5, TMEM168, NDUFB9, NDUFB2, NDUFS5,
TMA7, CYP3A5, MT-ND6, ANXA13, NDUFA1, EPCAM, RPS16, PTP4A2, H4C3, SRSF5, MAL2, KLF4, LYZ, SOX9, NEAT1, PLAC8, LIPH, SYT13, DMBT1, SMIM24, SCP2, RPL23, RPL24, COX6A1, RASSF6,
C2CD5, RPS7, MLPH, COX8A, MARVELD2, GPRC5A, CCL20, ECHS1, NET1, COXFA4, TSPAN13, MUC1, NOTCH2NLA, PIGR, SFN, MT-CO1, RPS27L, RPS15, PRR11, NDUFA13, NDUFB8, C3orf52, MT-ND2, CD164, RRM2,
TSPAN8, RPL39, GMDS, MUCL3, RPL37A, HEPH, RPL41, KDELR2, FCGBP, NDUFA12, ACTG1, H2AC6, LBR, PDIA4, SPINT2, RHPN2, ODC1, FAT1, RPSA, GKN2, RPL22, SCNN1A, ASAP2, MT-CO2, RPLP1,
CRISP3, TFF3, DUOX2, PABPC3, MT-CO3, HLA-B, HLA-C, TFF2, CA2, PTPRO, SNHG6, SLC26A9, FXYD3, INAVA, H2BC12, EHF, CKAP4, HOXC6, JTB, RPL38, H3P6, GCNT3, SHLD2, ERCC5, PTMAP5,
MUC2, HINT1, RPLP0, AZGP1, GNL2, ADIPOR2, UBB, RPS11, NDRG1, NBPF11, NDUFA6, VNN1, TXNIP, TXNDC12, SDC4, AQP3, NDUFS2, CFL1, NARS1, TMEM45B, PRDX1, COX6B1, TMC5, CLIC1, ACTB,
NBPF15, COXFA4L3, RPS26, CEACAM7, MT-ND4, COX7A2, LOC728613, HSP90AA1, CKS2, SLC40A1, PLS1, ATP5MK, ZMPSTE24, RPS14P3, CLRN3, SAT1, NDUFS6, GUSB, CKMT1A, NAXD, TFF1, F11R, RPS8, HLA-A, GPX2,
ITLN1, CEACAM6, TXN, UQCRQ, ABLIM1, CUTA, GALNT7, GALNT3, TXNDC5, REG4, S100P, AGR3, COL16A1, COX6C, LCN2, IFI27, CYSTM1, PSMA4, NOP58, ELF3

Down-regulated or lower (279):
COL8A1 GOLGA8H SELENOP COL5A2 GJA1 LUM MXRA5 PDGFRA PRSS3P2 TMEM100 CHN1 DCN GMNN TIMP1 CHRDL1 COL4A1 THBS4 CCN1 ERP27 NUCB2 ITGBL1 ASPN SEPTIN11 OLFML3 H3-3B
CTRB2 FGL2 BGN MT1HL1 RTRAF RNASE1 PALM2AKAP2 RTN4 INS CSRP2 TTR TOMM7 NIBAN1 PLS3 PLA2G1B CDKN1B CD81 FBN1 TEX11 DDHD2 PNLIP HLA-DRB5 MT1X SH3BGRL PDGFC
SERPINF1 SNX3 ALB PGM1 TMEM123 RSL24D1 ZNF423 C6 FN1 TUBA1A CYP1B1 TIMP3 LGALS1 MMP1 SRGN PCDH17 IGK RPS5 ANXA5 DEFB1 CFHR1 SFRP4 EEF1B2 TGFBR3 C7
LAPTM4A APOD INHBA SPINK1 CRIM1 CD99 KLK1 UGT2A3 EIF1 EMP1 IGFBP7 HLA-DRA SPARCL1 BEX5 MT1H RPS4Y1 PRSS2 MAFB EFEMP1 VIM RGL1 FRMD6 TCEAL4 SPCS2P4 CPA3
SERPINI2 GASK1B EIF3CL AQP8 MGP PLSCR4 LTBP1 PLPP1 CLDN10 DPYSL2 BEX3 CTHRC1 IMPA2 IFITM2 RARRES2 CPA1 SERPINA3 SPP1 MMP7 HERPUD1 ERO1B COL1A2 COL4A2 RPL7A PTGER4
NNMT CUZD1 SRPX APOLD1 EPB41L4A-AS1 REG3G REG3A OGN RASD1 NEXN MRFAP1 ACTA2 CLPS BNIP3 EGR1 COL3A1 ABAT CELP CEBPB MT2A GPNMB SCG5 DDIT4 DUSP1 PRSS3
THBS2 EEF1G A2M RPS13 CEL PTX3 PNLIPRP2 SPARC YWHAQ MT1E CTSK RPL35 RBMS1 CRISPLD2 LHFPL6 PDK4 EIF3E CPA2 ZEB1 C3 C11orf96 MYH10 PNLIPRP1 GP2 BEX1
TCF4 COL1A1 CLU JCHAIN GNG10 KLF10 CSGALNACT2 SLIT2 PRSS1 COL14A1 TMT1A REG1A SYBU CCN2 TMEM97 CALD1 FKBP5 PDLIM1 CPB1 MT1F DEGS1 RGS1 CELA2B AMY1A COL6A3
HEBP1 SLC3A1 TIMP2 PMEPA1 PRDX4 CFC1 PROS1 EIF3F PRNP HLA-DRB1 VCAM1 HSD17B11 SULF1 CFH VCAN CAV1 CYBRD1 ITGAV WDR82 FSTL1 CHSY1 SDCBP RPL3 SFRP2 NPTN
LOC100505584 PPP1CB PRSS23 ADH1B LDHB FTH1 CTRC NAP1L5 IGFBP3 HTRA1 RGS5 ERRFI1 SST CHGB SEC61B COLEC11 SERINC1 PALLD SYCN FERMT2 COL15A1 PPY GCG CCDC80 TMED6
RPL6 ITM2B GNAS CELA2A IAPP IL1R1 ETS1 SLC30A8 CTRL TOB1 ARL6IP5 FGL1 REG1B SERPINE2 MFSD1 NCOA4 MORF4L1 C1S CYAT1 PAM GATM RPS2 KCTD12 RPL8 CELA3A
IRF2BPL TRAM1 RGS2 CELA3B
